Organism: Homo sapiens
Source: Harmonizome dataset CMAP Signatures of Differentially Expressed Genes for Small Molecules
Set type: small molecule perturbation
Association: gene-small molecule associations by differential expression of gene following small molecule perturbation
Measurement: gene expression by microarray

Increased expression (99):
- ADAM11 (ADAM metallopeptidase domain 11)
- AFDN (afadin, adherens junction formation factor)
- AIM2 (absent in melanoma 2)
- AP4E1 (adaptor related protein complex 4 subunit epsilon 1)
- APAF1 (apoptotic peptidase activating factor 1)
- APC (APC regulator of Wnt signaling pathway)
- ATN1 (atrophin 1)
- ATP10A (ATPase phospholipid transporting 10A (putative))
- ATP2B4 (ATPase plasma membrane Ca2+ transporting 4)
- ATP6V0A1 (ATPase H+ transporting V0 subunit a1)
- BGN (biglycan)
- C3 (complement C3)
- CACNB1 (calcium voltage-gated channel auxiliary subunit beta 1)
- CALB2 (calbindin 2)
- CAMKK2 (calcium/calmodulin dependent protein kinase kinase 2)
- CD79B (CD79b molecule)
- CHMP6 (charged multivesicular body protein 6)
- CISH (cytokine inducible SH2 containing protein)
- CLCN4 (Cl-/H+ antiporter 4)
- COL9A2 (collagen type IX alpha 2 chain)
- CPN2 (carboxypeptidase N subunit 2)
- CSRP3 (cysteine and glycine rich protein 3)
- CXCR6 (C-X-C motif chemokine receptor 6)
- DCLK2 (doublecortin like kinase 2)
- DGCR8 (DGCR8 microprocessor complex subunit)
- DIAPH2 (diaphanous related formin 2)
- DTNB (dystrobrevin beta)
- EDA (ectodysplasin A)
- EDIL3 (EGF like and discoidin domains 3)
- EDN1 (endothelin 1)
- EGR4 (early growth response 4)
- ESR1 (estrogen receptor 1)
- FBXO2 (F-box protein 2)
- FBXW10B (F-box and WD repeat domain containing 10B)
- FGF6 (fibroblast growth factor 6)
- FOXL1 (forkhead box L1)
- FZR1 (fizzy and cell division cycle 20 related 1)
- GDPD3 (glycerophosphodiester phosphodiesterase domain containing 3)
- GK (glycerol kinase)
- GPR22 (G protein-coupled receptor 22)
- GRIA3 (glutamate ionotropic receptor AMPA type subunit 3)
- H2AX (H2A.X variant histone)
- HAPLN1 (hyaluronan and proteoglycan link protein 1)
- HBP1 (HMG-box transcription factor 1)
- HEATR6 (HEAT repeat containing 6)
- HECW1 (HECT, C2 and WW domain containing E3 ubiquitin protein ligase 1)
- IHH (Indian hedgehog signaling molecule)
- IL1RN (interleukin 1 receptor antagonist)
- ITGB3 (integrin subunit beta 3)
- ITPR2 (inositol 1,4,5-trisphosphate receptor type 2)
- KANSL1L (KAT8 regulatory NSL complex subunit 1 like)
- KMO (kynurenine 3-monooxygenase)
- LIMD1 (LIM domain containing 1)
- LIPG (lipase G, endothelial type)
- LLGL1 (LLGL scribble cell polarity complex component 1)
- LMCD1 (LIM and cysteine rich domains 1)
- LOC79999
- LRP2 (LDL receptor related protein 2)
- LRRC37A4P (leucine rich repeat containing 37 member A4, pseudogene)
- MAPK14 (mitogen-activated protein kinase 14)
- MFAP3L (microfibril associated protein 3 like)
- MILR1 (mast cell immunoglobulin like receptor 1)
- MMP3 (matrix metallopeptidase 3)
- MRTFA (myocardin related transcription factor A)
- NFKBIB (NFKB inhibitor beta)
- NIPSNAP3B (nipsnap homolog 3B)
- NPIPB3 (nuclear pore complex interacting protein family member B3)
- NSD2 (nuclear receptor binding SET domain protein 2)
- OR2B6 (olfactory receptor family 2 subfamily B member 6)
- P2RX7 (purinergic receptor P2X 7)
- PADI1 (peptidyl arginine deiminase 1)
- PATZ1 (POZ/BTB and AT hook containing zinc finger 1)
- PIK3R3 (phosphoinositide-3-kinase regulatory subunit 3)
- PIP (prolactin induced protein)
- PKNOX1 (PBX/knotted 1 homeobox 1)
- PPARD (peroxisome proliferator activated receptor delta)
- PRKCA (protein kinase C alpha)
- PTGER3 (prostaglandin E receptor 3)
- RBFA (ribosome binding factor A)
- RIPOR2 (RHO family interacting cell polarization regulator 2)
- RNGTT (RNA guanylyltransferase and 5'-phosphatase)
- RUFY3 (RUN and FYVE domain containing 3)
- SAMD4B (sterile alpha motif domain containing 4B)
- SCAPER (S-phase cyclin A associated protein in the ER)
- SDHB (succinate dehydrogenase complex iron sulfur subunit B)
- SELENOP (selenoprotein P)
- SMAD6 (SMAD family member 6)
- SPSB3 (splA/ryanodine receptor domain and SOCS box containing 3)
- TAT (tyrosine aminotransferase)
- TGFB1 (transforming growth factor beta 1)
- TM4SF4 (transmembrane 4 L six family member 4)
- TMPRSS2 (transmembrane serine protease 2)
- TNK2 (tyrosine kinase non receptor 2)
- TSKS (testis specific serine kinase substrate)
- YTHDC2 (YTH N6-methyladenosine RNA binding protein C2)
- ZFP64 (ZFP64 zinc finger protein)
- ZNF589 (zinc finger protein 589)
- ZNF695 (zinc finger protein 695)
- ZNF76 (zinc finger protein 76)

Decreased expression (97):
- RAI2 (retinoic acid induced 2)
- SLC3A1 (solute carrier family 3 member 1)
- H3C11 (H3 clustered histone 11)
- ARHGAP45 (Rho GTPase activating protein 45)
- TNFSF9 (TNF superfamily member 9)
- MON1B (MON1 vesicular trafficking associated B)
- APBB3 (amyloid beta precursor protein binding family B member 3)
- CCDC198 (coiled-coil domain containing 198)
- FAM186A (family with sequence similarity 186 member A)
- ANKRD1 (ankyrin repeat domain 1)
- ST3GAL5 (ST3 beta-galactoside alpha-2,3-sialyltransferase 5)
- SPATA2L (spermatogenesis associated 2 like)
- SYNGR3 (synaptogyrin 3)
- RAPSN (receptor associated protein of the synapse)
- TESPA1 (thymocyte expressed, positive selection associated 1)
- IL2 (interleukin 2)
- H2AC18 (H2A clustered histone 18)
- CD79A (CD79a molecule)
- PODXL2 (podocalyxin like 2)
- FAAP100 (FA core complex associated protein 100)
- ZNF222 (zinc finger protein 222)
- MAGEH1 (MAGE family member H1)
- KPTN (kaptin, actin binding protein)
- CYP39A1 (cytochrome P450 family 39 subfamily A member 1)
- MAPK12 (mitogen-activated protein kinase 12)
- PARM1 (prostate androgen-regulated mucin-like protein 1)
- ORAI3 (ORAI calcium release-activated calcium modulator 3)
- FARP2 (FERM, ARH/RhoGEF and pleckstrin domain protein 2)
- HIRA (histone cell cycle regulator)
- NAALAD2 (N-acetylated alpha-linked acidic dipeptidase 2)
- PXDC1 (PX domain containing 1)
- RNF125 (ring finger protein 125)
- KDM8 (lysine demethylase 8 (putative))
- LINC00472 (long independently transcribed non-coding RNA 472)
- RHOBTB1 (Rho related BTB domain containing 1)
- GSTA3 (glutathione S-transferase alpha 3)
- OSR2 (odd-skipped related transciption factor 2)
- ZNF688 (zinc finger protein 688)
- FBXW7 (F-box and WD repeat domain containing 7)
- PRR7 (proline rich 7, synaptic)
- WNT10B (Wnt family member 10B)
- XYLT2 (xylosyltransferase 2)
- NAA80 (N-alpha-acetyltransferase 80, NatH catalytic subunit)
- DAGLA (diacylglycerol lipase alpha)
- ROM1 (retinal outer segment membrane protein 1)
- CNIH3 (cornichon family AMPA receptor auxiliary protein 3)
- MOCS1 (molybdenum cofactor synthesis 1)
- CASP5 (caspase 5)
- ZNF702P (zinc finger protein 702, pseudogene)
- FKBP10 (FKBP prolyl isomerase 10)
- CTC1 (CST telomere replication complex component 1)
- FA2H (fatty acid 2-hydroxylase)
- WDR25 (WD repeat domain 25)
- NID2 (nidogen 2)
- BAHD1 (bromo adjacent homology domain containing 1)
- IREB2 (iron responsive element binding protein 2)
- SLC5A2 (solute carrier family 5 member 2)
- OR7E47P (olfactory receptor family 7 subfamily E member 47 pseudogene)
- TMEM212 (transmembrane protein 212)
- ABCC2 (ATP binding cassette subfamily C member 2)
- HIVEP3 (HIVEP zinc finger 3)
- CLEC16A (C-type lectin domain containing 16A)
- CYB5R2 (cytochrome b5 reductase 2)
- CEL (carboxyl ester lipase)
- NOTCH1 (notch receptor 1)
- KRT9 (keratin 9)
- NSUN6 (NOP2/Sun RNA methyltransferase 6)
- ALDH2 (aldehyde dehydrogenase 2 family member)
- TAB1 (TGF-beta activated kinase 1 (MAP3K7) binding protein 1)
- B4GALNT1 (beta-1,4-N-acetyl-galactosaminyltransferase 1)
- C1orf54 (chromosome 1 open reading frame 54)
- BEX1 (brain expressed X-linked 1)
- CLN6 (CLN6 transmembrane ER protein)
- WNT7A (Wnt family member 7A)
- NXPH4 (neurexophilin 4)
- MUC3A (mucin 3A, cell surface associated)
- PECR (peroxisomal trans-2-enoyl-CoA reductase)
- TTLL1 (TTL family tubulin polyglutamylase complex subunit L1)
- YJU2B (YJU2 splicing factor homolog B)
- HOOK1 (hook microtubule tethering protein 1)
- SCUBE3 (signal peptide, CUB domain and EGF like domain containing 3)
- ZBTB3 (zinc finger and BTB domain containing 3)
- KCNN1 (potassium calcium-activated channel subfamily N member 1)
- MUC3B (mucin 3B, cell surface associated)
- CORO2A (coronin 2A)
- LRRC61 (leucine rich repeat containing 61)
- PALM (paralemmin)
- IFI6 (interferon alpha inducible protein 6)
- XRCC1 (X-ray repair cross complementing 1)
- PAIP2B (poly(A) binding protein interacting protein 2B)
- CBX8 (chromobox 8)
- SH3TC2 (SH3 domain and tetratricopeptide repeats 2)
- CYP17A1 (cytochrome P450 family 17 subfamily A member 1)
- GRAMD1C (GRAM domain containing 1C)
- H2AJ (H2A.J histone)
- ADCY7 (adenylate cyclase 7)
- EMD (emerin)

Set: ciprofloxacin-6700
